Organism: Homo sapiens
Source: Enrichr library Sciplex Drug Perturbation Signatures 2025
Set type: genes differentially expressed after treatment with a drug or compound
Resource: https://jaspar.elixir.no/

Up-regulated or higher (498):
PHLPP1, BCLAF3, ZBTB35, TESK2, TRAPPC9, TFDP2, STAT3, IGF2BP3, BAX, FAM193A, CUL5, GRB10, CEP350, NOSTRIN, RANBP3, KIAA1958, COG5, SCARB2, ETF1, FKBP15, SNRNP40, USP49, HERC4, RAB7A, SFMBT2,
CENPT, SELENOI, PELI1, MBNL1, DDX6, ITCH, SBF2, DAB2, MSR1, TENT4A, SLC4A2, MOB1B, TWSG1, DMD, AFG1L, SPRED2, RAPGEF1, PPA2, CCDC91, PPM1B, HILPDA, WASL, PEAK1, FIRRM, ESYT2,
MAP4K4, EIF2AK3, SSBP3, ENSA, NCAM2, ATG5, JMJD1C, NEK7, TTC28, AHCYL2, ASXL2, HPS4, ZNF121, PCLAF, CDC45, DROSHA, AFF1, CDC42BPA, MAML2, POGZ, ZRANB3, P3H1, PRKCSH, CCNY, FBXO42,
CCT4, IREB2, USP40, SSH2, MYLIP, STON2, MON2, TMEM131L, BCL2L13, NR3C1, PLEC, HDAC1, NT5DC3, EIF3H, ZCCHC7, USO1, CRADD, MITF, ACAD10, ADAT2, CAPZA1, ANKRD10, SMAD2, SPG11, BACH2,
TMEM69, ZEB2, RC3H2, UBL4A, DNAJC16, GLG1, GPD2, SLC25A37, ADIPOR2, PLEKHA2, TFAM, TTC7A, IL23R, RICTOR, PSMB7, ELAPOR2, RPS6KC1, ALDH1A2, HNRNPM, RPS6KA3, AP1G1, ANKMY1, IGSF1, GNB1, NFATC3,
RPL12, HSPB1, MBOAT7, FOXJ3, CELF1, RABGAP1L, SRPK1, RPS19, PIGN, UBE2D2, STAU2, G3BP2, VWDE, PRRC2B, HMGA1, SNX27, MTMR12, SEC31A, RDH11, ZNF518B, ANKRD13A, FARS2, PRPF40A, RERE, PDSS2,
STIL, GNAQ, PWWP2A, TTBK2, SOS1, SFPQ, MOB3B, ENO1, KIF2A, TMEM217, FN1, RPS8, PLIN3, PARD3, ZFC3H1, RNF121, FLNA, RPL6, THOC2, KHDC1, RCSD1, RNF19A, GOLPH3, IMMP2L, ATP5F1A,
NBEAL1, FAF1, CLEC16A, MYO18B, SNX1, PDLIM5, HBG2, ANKRD17, PIP4K2A, LRRC8B, KRT18, UBE3A, VEZT, STT3B, UPF2, YIF1B, BRIP1, STXBP5, RPTOR, ZBTB43, SAP130, ANKS6, CEP85L, RBM45, PGAP2,
BHLHE40, RRP1B, RTN4, IPO11, ZDHHC13, FOXP1, OSBPL5, SARS2, CNOT6, CEP57, DCHS2, SORD, SPOPL, SGO2, PEX26, ABHD3, UHMK1, CALU, ATP6V1G1, MED27, POU2F1, ACAP2, PPM1E, RBM19, CLIP2,
ZMYND8, TUT4, NUP160, DOP1A, RCOR1, SH3BGRL3, RPS12, ZNF644, PUS7, MECOM, VASP, QKI, CPED1, ANXA7, RSL1D1, HBA2, TRIT1, DNM2, FAM178B, KDELR2, MAP2K1, AAK1, SF1, ANAPC1, HLCS,
PUM1, UGDH, UBN1, RAI14, PARP4, NPR2, PSMD13, ZNF281, SPC25, FNBP1, SLC25A2, CNTNAP2, LTBP4, LNPEP, ARHGAP21, MAP4K3, ARHGAP6, EDRF1, GFRA1, BCLAF1, NETO2, ARID4B, VPS26C, POLRMT, MORF4L1,
PPP2R2D, BMS1, DENND4C, EMSY, MTHFD1, RB1, CDC14A, FKBP5, TRPC4AP, CCAR1, TFF1, TMEM165, PHACTR2, MYO1D, SOAT1, NVL, EPS15, ADNP2, WDR20, ROBO2, CPPED1, TYW1B, NARS2, FNDC3B, CDYL,
STXBP4, STRN, MDM4, HS2ST1, FCHSD2, MAP3K2, ZCCHC17, ELL, MED15, MYH9, MTREX, TEX15, ARHGAP24, NR2F2, SSBP2, HDAC4, PANK2, ADAMTS3, PKNOX1, MARK2, MYO9B, EDARADD, DAPK1, RAB3GAP1, GABPB1,
SLC25A13, KANSL1, RABL6, MBD5, CEBPZOS, EXOC6, KIF1B, PTPRS, ANO6, RAPGEF2, MCPH1, BTNL9, SMG6, XIAP, KCNK1, PIK3CB, VEGFA, AHCYL1, SEC24A, JARID2, PHIP, FBXO11, WDFY3, URB2, SF3B1,
SKA2, PTBP2, TTF2, GALK2, TMEM164, ELP4, CTNNA1, ANKRD13C, SF3B5, SGMS1, EVI5, BMPR2, R3HCC1L, UBAC2, CSNK2A2, BID, RERG, GATAD2B, ATP6V1A, NIPBL, UBE2B, BCAS3, ATXN2, MATR3, ATP5F1B,
NEBL, XRN1, ASH1L, MYEOV, KDM6A, ANK3, DYRK1A, FRYL, GOPC, CFAP70, PPM1F, HERC3, KIF13A, NUMB, NMU, TBC1D5, FBXO9, RAP1B, PRKCA, PLIN2, MBOAT1, KLHL8, BCAT2, CARS1, MFSD11,
OLA1, ZNF611, CDC73, ING5, STK38, RNGTT, GATB, GAPDH, SMG9, MTCH1, PHF21A, PPP2CB, ACBD6, COA1, USP20, ATP11B, ADGRB3, RALY, STIM1, FYCO1, TUBB6, GTF3C1, MICU1, LPCAT3, TMTC2,
TRIM27, ANKRD26, RAB10, XPO7, PNPLA8, N4BP2L2, ZC3H7B, UBE2G1, ATAD3B, ST6GAL1, EHBP1, EXOC4, LTN1, MBNL2, RACK1, PABPC1L, RPL35, RPL13A, RTTN, BICD1, RPS3, LOC112694756, SDHB, CENPP, PPP1CB,
KLHL23, NCOA1, RHOH, SQLE, PRMT7, RPRD1A, GTF2B, UXS1, WT1, POLK, THRB, PHF14, SORCS1, SCARB1, SENP6, SFTPA2, HADHB, RBL1, PPIL4, LONRF2, DCTN4, PIP5K1C, KLHL22, TLK1, IST1,
ARID1A, SRPK2, TNFAIP8, TMEM120B, ELP2, RPL15, MTOR, ARHGAP9, ALMS1, SUCLG2, MINK1, PLEKHA5, TMEM87B, PPP1CA, HIVEP1, LTBP1, TENM1, PMEPA1, PFKP, SPATS2, FAM222B, CCT3, PPME1

Down-regulated or lower (499):
FBXO38, GON4L, ITGB1, RPS21, ITFG2, SMG1, PRKD3, EEA1, CATSPER2, CAPZB, LSM12, SF3B3, TNPO3, ANKRD28, NDUFAF2, TMEM209, ABCC5, CBX5, UBA6, USP42, RSRP1, CCDC88A, TMEM39B, PI4KA, QSER1,
SS18, DENND1A, SCD, KSR1, VGF, LRP10, LYN, MKNK2, IQSEC1, EXT1, RPS15, GALNT11, POM121C, HSP90B1, FAM13B, NUP155, NFIA, PSMA1, TFCP2, MTR, LDLR, SLC43A3, PIEZO1, GSE1, TAF1D,
NLK, MAPK14, PARK7, VIM, DCAF6, SEC24D, GTF2E2, TUBD1, HNRNPC, MICAL3, CEP170, FANCI, PLOD1, FBXL13, ESRRA, DCAF7, NUB1, PRRC2A, MYO19, APRT, RNF213, NUP214, CXXC5, RIPOR3, CMTM4,
CTPS1, KATNBL1, SMCHD1, NGLY1, KNL1, MPHOSPH9, MAP2K5, CD151, RREB1, EPRS1, KIF14, REST, H2AC6, SND1, SH3GL3, GPC5, MSN, SORBS1, SUPT16H, PNPT1, ERGIC1, TPT1, RPL34, ZCCHC8, PKP4,
ZNF407, G3BP1, TPM3, ST3GAL3, KRIT1, SLC19A1, SLC25A42, UBR4, XKR3, ACADM, CARM1, EIF5AL1, ST8SIA6, SRRM2, TRIM56, TAF15, EIF3B, SEMA3A, ZNF451, AFG2A, RBL2, KAT2B, TOP6BL, CBFA2T3, NDUFAB1,
ZBTB20, EMP3, ERCC8, KAT6A, MCU, AKAP9, SLC12A2, CIAO2A, MACO1, TMEM181, RABEP2, NSUN2, VPS8, SUGP2, PTCD3, EEF1D, U2SURP, MTIF2, USP32, DCAF5, DARS2, DBT, CENPF, HELZ, GPCPD1,
BRD4, FHIT, GTF2H1, ATP2A2, SMIM44, WIPF2, RTN3, SLC7A11, CTSB, ZDHHC14, UBXN4, SKIC3, FDFT1, MTDH, KIFC3, AGK, KTN1, TIMM23B, ATP5MJ, MAGT1, MBD4, RFWD3, RCL1, UBA1, MED13,
CREB3L2, STAG2, RANBP1, ITGB5, WRN, IGF2R, TUBA1C, TMCO1, DSG2, NF1, VPS13B, SACK1A, PPP2R2A, HBG1, GALNT5, GAN, LYRM7, ASPM, RPL7L1, SLC25A21, PHB2, GPHN, USP47, RPL19, CORO2A,
VTI1A, KHDRBS1, TEX2, LARP1, DDHD1, GFPT1, TUBB, SLC6A6, PAPOLA, TASP1, PGPEP1, NFAT5, HBE1, ARID1B, SMC1A, EIF3I, CLASP2, TAF12, DNAJC2, TTC17, NCAPD2, ZNF106, VPS13C, SUMO2, CANX,
MAST2, C2CD2, TALDO1, SLC25A16, CPSF1, IQGAP2, FBXW11, LYRM4, DHDDS, GCC2, METTL2B, SYK, PPIG, MTHFD1L, PDIA4, MRPL13, DNMT3B, DLGAP3, SETX, LARS2, ARL15, OSBPL9, LONP1, SERF2, KIF18B,
SMARCA4, ITFG1, ICE1, AGPS, SRRM1, PICALM, PRKCB, KLHDC10, ODR4, GIPR, MDH2, ARIH1, RPS4X, EIF2B3, ZC3H3, TAC4, POFUT4, TMEM230, ELOF1, ABHD2, UBE2O, RPS14, BCOR, SET, VCPIP1,
CLNS1A, NAA15, RPLP1, FBXL20, TET3, PPP2R5C, FNBP4, PHACTR4, AMBRA1, NUP107, PTK2B, GBE1, RNFT2, CLTCL1, SUPT3H, WAC, FDPS, OGDH, LIN9, ROCK2, HSP90AB1, MACC1, LDLRAD3, MTHFD2, LRBA,
KDM3B, RAB1A, CSE1L, ERCC6, ANAPC5, NAPEPLD, UCHL5, CDC5L, TPX2, TOP2A, ZNF496, SMYD3, RYBP, SCAF8, MORC3, TOX4, ANLN, PRAME, UQCRH, TBC1D22B, PITPNA, PPARD, RPLP2, SEC61A1, P2RX1,
PGRMC2, CTSC, PRR16, NIPAL3, FRRS1, HGS, VPS13A, SFI1, CDC27, NUFIP2, DIAPH1, MYO9A, SPPL3, FRS2, TCF12, OSBP, MKI67, PRRC2C, COMT, TRIM44, SCMH1, EIF4G3, YIPF6, RPS2, SASH1,
TBCE, PLCL1, NAP1L1, AP2M1, CMSS1, MAPKAP1, DHX15, TNFRSF10B, CMPK1, EIF1, HNRNPD, ABHD18, WTAP, CCSER2, TPR, KIAA0319L, SPTBN1, DAAM1, PPIB, UCK2, MEF2C, GCLM, RAI1, SMURF1, BRCA1,
POM121, UBA52, DCAF10, UQCRC2, MIS18BP1, RTF1, NSRP1, YWHAG, HP1BP3, SLC16A1, ARIH2, HIBCH, SETD5, DFFA, LIMS1, GABRG3, TGFBR1, VCL, ERBIN, UBP1, SLC2A3, PSMG2, SQSTM1, MARF1, PTPN7,
CDK5RAP2, SLA2, SEC63, WWP2, FGF13, SCAND3, SCAI, DIS3L2, LMBR1, SRSF4, HNRNPF, ANKRD12, HIP1, PGLS, CMBL, BAZ1B, TTI1, DDX24, TYW1, LARS1, KIDINS220, METTL8, PPP1R9B, SLC3A2, ILF3,
RORA, NALF1, ADGRV1, TRPC1, GATA2, DNAJC11, STAT5B, NUSAP1, RPL32, MIDEAS, RPS6, MAP3K5, EIF4G2, RHOT1, SLC20A2, FYN, TRMU, ZNF292, NCR3LG1, SIPA1L3, ISG20L2, DMXL2, ELOVL6, TASOR2, PSMA5,
CHD9, CENPE, PTK2, ASCC3, ACACA, HSPA5, BCAT1, PHF12, APTX, SUSD1, ADD3, SMARCC1, ZC3HC1, NUP54, CDK19, ZNF638, SEMA4B, SLC25A1, ZNF326, IQGAP1, RPLP0, BLTP3A, MEIOB, MDN1, SATB2,
CHD8, ABCB10, TAF2, IARS1, SF3A3, GART, MAPKBP1, HLTF, FBXO28, PTMA, CYB5R4, CDK6, GRB2, UQCRC1, YTHDF3, TNFRSF10A, GOLM2, NUDCD3, NASP, HNRNPA2B1, SBNO1, RO60, PTH2R, ZRANB2

Gene list: K562 FASUDIL 1ΜM 24H
